ZNF398
Homo sapiens, CM4AI KOLF21J CRISPRi Gene Perturbation Atlas, Harmonizome

Up-regulated genes (227):
CD274, MMADHC, PRELP, ASIC3, GPR61, SLC22A10, HRG, PRR35, KLHDC1, ZNF841, ZIC4, ABCG5, IP6K3, ADH1A, C1orf232, CFAP299, EPOP, MIP, CX3CL1, DUSP10, UCN, LRRC72, GCLM, PARP3, ATP5MJ,
WNT16, NEK9, MCRIP1, LYSMD1, TMEFF2, MYO18B, IRAG2, SPATA22, DLX3, FIMP1, OR51B5, H3-5, HK3, ITIH6, TLR8, ASB11, PRH2, NFE2L2, VPREB3, ABCC11, PRR23A, GRAPL, OR2B6, EIF5B, KCNE4,
SLC48A1, GNRHR, C8G, ASCL5, CYLC1, DRC5, TWIST1, CSTF2T, PCDHGA11, PRSS54, MISP, CD37, CXCR5, MAP4K3, ARHGAP15, NT5DC4, FGFBP1, FAM3D, C1QTNF9B, FAM90A26, TEX13C, MAGEB1, CLDN14, CCR3, INPP5D,
WT1, APOD, CALHM5, VCX2, ARMH2, PABPN1L, OASL, ADIRF, TTI2, ZNF91, EZHIP, IFITM10, NPY1R, CRYGN, SBSN, GNL2, CCDC3, ARL10, ABCA6, RTKN2, THRSP, GMNC, IL12A, NSMF, BCL2L15,
ALAS2, SERPINB3, DUOX2, CAMK2A, KCNJ5, OR7D2, THEM4, APOBEC1, TOM1L2, TIPRL, KAZALD1, HUS1B, POTEF, LAX1, WDR87, CTAG2, ATP5MF, AGBL4, PALMD, KCTD3, TAL2, CHCHD7, MPP4, BANF2, NT5C1B,
INPP4A, EFEMP2, PROB1, PDHA1, RHOXF2, XKR3, ABCA8, IGFL4, LOC122526780, TAS2R3, RXFP2, NXPE4, KCNK3, DTL, FOXE1, C2CD4B, RAB4B, LSM6, FMR1NB, ANK2, RUFY4, SLC15A5, WFDC10A, PRR13, SLF1,
RTL5, FAM180A, NHLRC1, ISLR, OR11G2, TF, TBC1D26, BCL6B, USH1G, SLFN12L, LILRB3, ERICH4, DNAJC21, CD86, MS4A6A, DCST1, CD68, RAD9A, FADS6, TMEM273, DOK7, RNASEL, MYH4, OR10AG1, ITGAL,
MOBP, LYZL6, ZDHHC4, PPP1R14D, CSTL1, ESAM, HCRTR2, BPHL, SPINT3, PIGZ, ANKRD62, THSD8, LYZ, FOSL2, PRG4, LRRC63, OR8J1, GHITM, RRAD, FMOD, RIN1, RAB7B, RNF128, TCAP, GSTT2,
NLRP14, PPP1R14C, C7, SYTL4, MOS, CD5, C1orf87, TMEM235, YY2, MED20, ZIM2, TDRD10, SPATA9, ALB, RSPH10B2, AGER, ETV2, LIPJ, ALDH8A1, FGF23, SPATA4, DNAJC22, LY6G6D, RBFOX1, CPXCR1,
MORN5, SLC36A2
